Mitochondrion-specific Gene Module M5 From Human Brain PMID20616000
Homo sapiens, Enrichr library HDSigDB Human 2021

Study: PMID:20616000
Set type: gene signatures collected for Huntington's disease research
Resource: https://www.hdinhd.org/

Genes (218):
IMP4, GNG3, KCNQ2, TMEM59L, DDX41, CCT7, DEAF1, MRPS7, JPT1, SULT4A1, SCAMP5, CNTNAP1, SPTBN2, ARF3, MAST1, EIF3K, ACO2, CALM3, PSMD8, MAGED1, SNRNP25, FAM32A, UCHL1, CAMK1, CKB,
CACNG3, NSMF, SYN1, WDR7, PPP1CA, CAPNS1, CLTB, FHOD3, POLR2E, IDH3B, GABBR1, BTBD2, SNX17, TAGLN3, UBE2M, SCN2B, TUBB, ACTL6B, RTN3, OTUB1, CLSTN1, CADM3, ADGRB2, PCSK1N, ADAM11,
TOLLIP, NIT2, TUBA1B, PPP2R1A, LDOC1, ACOT8, SLC4A3, RUSF1, BRSK2, MCOLN1, MAP1A, ANXA6, ERI3, DNM1, DOC2A, PKM, AP3M2, ACTR1B, FXYD6, EIF6, SYP, ARF5, ATP6AP1, EPB41L1, PRKCZ,
ACOT7, NRSN2, PRKAR1B, BMERB1, SLC22A17, ATP6V0D1, TUBB4B, MLF2, GET3, ACTR1A, PNKP, NME1, MPV17, DMTN, ALDOA, PFKP, PTGES2, TCEA2, STMN3, BBLN, CDK5, RTL8B, CAMK2B, BLCAP, PSMB3,
MRPL4, TUBA1C, P4HTM, CHD3, PRAF2, NEDD8, ENTPD6, CYFIP2, PSMB6, PI4KA, PLD3, FAIM2, SNCG, TPI1, OGDHL, MYG1, SLC25A11, PITPNA, KCNAB2, ATP6V0E2, SAE1, MADD, ATP6V1E1, SMARCD3, DGKZ,
PNMA3, UBA1, MAPRE3, MTCH1, CLIP3, GPI, AHCY, LRRC20, BSN, DCTN1, DLG3, PSMD3, CALY, KIF21B, SPAG7, B3GNT2, NDUFV1, IQSEC1, DHRS11, IDH3G, TUBB2A, NDRG4, SEZ6L2, SPOCK2, KLHDC3,
LY6E, ATP6V0C, CDK16, ATP6V0A1, CDC37, RNF187, DCTN2, TUBG2, GRIN1, SNCB, CDKN2D, ARHGDIG, MAP2K4, UQCRC1, SLC8A2, RUNDC3A, ABHD14A, NCDN, THY1, PIN1, UROS, CRMP1, FIBP, SH3BGRL3, ENO2,
SPINT2, RTL8A, AP2S1, ACHE, KLC1, ATP6V1F, KIAA0513, EEF1A2, SARS1, PTPRN, AP2A2, RNF41, PSMB5, HMOX2, FXYD6P3, ATP6V0B, DDA1, JPH3, NQO2, NAPA, TUBA4A, LSM4, CABP1, MCAT, RTL8C,
USP11, SLC25A22, LARGE1, DCTN3, STX1A, BABAM1, PHYHIP, GAPDH, AP3B2, COPS7A, APEH, PRDX2, ATP13A2, ATP1A3, SNU13, ME3, SYT5, AP2M1
